# A-Vietnam-1203-2004(H5N1)_2day-TNFRSF1BKO_None_GSE40792

Organism: Homo sapiens
Source: Harmonizome dataset GEO Signatures of Differentially Expressed Genes for Viral Infections
Set type: virus perturbation
Association: gene-virus associations by differential expression of gene following viral infection
Measurement: gene expression by microarray

Increased expression (300):
ETV6 STT3A FEM1C MARS1 TLR8 SNW1 TAP1 MYD88 TRIM56 RNF114 PPA1 DCP2 CH25H AARS1 STAT2 PML GNL3 GABPB1 USP18 NEK6 HAX1 ADNP2 TNF PDIA6 DCUN1D3
TOR1AIP1 SAMD9L GDF15 ZMYND15 RNF213 EARS2 SOCS3 APOBEC3B PSMB8 FBXO6 MMP25 DERL1 BCL6B MRPL30 ARRDC4 NIPSNAP3A OAS3 SHISA5 VWA2 PNPT1 PSMB10 RBM8A DBNL FAM111A TAF12
LGALS3BP CPNE4 TNFRSF12A PSMB4 BIRC3 CXCL16 SPRED3 FZD5 SPIC GAS7 STX11 FEZ2 GFPT1 PAX6 PLCXD2 HOXB2 LARP1 DOK2 ANKFY1 SMG1 CDKN2D ST3GAL1 PARP10 PSMB9 HLA-E
SETDB2 IRGM CA13 VMP1 CD40 NAA25 NLRC5 NFKBIB OGFR MARCHF5 STX16 SFXN2 MRGPRX3 SPTLC1 SPCS2 CASP4 STAT1 LIPE VNN1 ADAR HLA-F UCHL5 SLC34A1 MRPS18B NDUFAB1
TAPBPL PKHD1L1 CCNYL1 SYNGR2 NADK TMEM120A TNFAIP3 PPP1R3D MLKL CD80 UTP4 STX6 ISG20 SAMSN1 ITGA7 LRCH3 SPATA2 TRIM69 HCK THAP1 PRKX ATF3 EXOSC9 SAV1 TRIM25
CLIC4 TACSTD2 FGR RBKS P2RY2 PSMD6 LOC646862 NUMA1 BAHD1 STING1 UBE2F SEC16A UGCG TJAP1 NFXL1 IL12B OR10J1 RUNX3 OVOL1 GCH1 FTCD TLR2 NOCT SBNO2 OSM
MRRF C21orf91 ATP11B NSMAF YTHDF3 RSAD2 GCNT2 WDR75 SPRED1 SEC61G CARS1 SMARCA4 NFE2L2 RBM47 NOD2 BNIP1 EIF1AX ANKRD17 GCC1 GBP7 ZC3HAV1 RTP4 HHEX NDST2 SNRNP35
TNFRSF9 TMEM33 STX4 SLITRK4 TDRD7 KPNA4 IRF9 ASB13 RBM43 GSDMD ERAP1 BCAR1 MSN IFI35 CD86 TNFSF10 GADD45B MITD1 BATF2 FCF1 CMPK2 FOXM1 CRCP HSD17B12 LGALS8
PARP2 TNNI1 OAS2 PPM1H MIS12 EIF2S3 G3BP2 LIG3 PIP5KL1 UBA7 CXCL2 SUFU TOR3A CHMP4B PIM2 ABL2 ABTB2 GGCT SLC25A25 ZNFX1 ST3GAL4 CKLF RFC5 MSMB TREX1
LIX1L IL17RA STEAP4 HAS1 RCN1 MOCOS TENT5A GMPPB STARD3 TOR1AIP2 STARD5 BTAF1 MAPK9 DDIT3 HECTD4 GTF2F2 VCAN SDHAF2 OPTN SPATS2L PARP11 METAP1 TRIOBP ZNF593 TRIM21
RASD1 GNL1 GGPS1 ALG8 PILRA XDH CFB IDO1 ASCC3 CALR CD164 STAT3 TNFSF15 GPR132 OLFM4 FNDC3A SLC16A6 GBP2 HSPA5 ITM2C ASAP3 TADA1 NNMT IFIT3 DNAJC15
ATP10A LRRC59 CCND2 SAMHD1 PIGN HERC6 TXNDC2 TICAM1 FBXO4 SLC15A4 TRMT61A CXCL6 CD5 IRAK4 EGR2 MACIR USO1 CYB5R4 UACA TMEM171 NUP153 NUP98 IFIT2 GPR107 RAB19

Decreased expression (300):
HSBP1L1, GPD2, HYCC2, SPAST, APPL1, HMG20A, SPACA1, SEMA4G, FBXO3, PROM2, DUS3L, XPO4, CDC14B, DIABLO, DDX50, ACADM, MBTD1, AFAP1L1, HS6ST2, ODF2, GLIS2, SH3GL2, MYO1H, RPL24, RIMS3,
GLB1L, AARSD1, RORA, CDC42BPA, RECQL, HSPB8, ING1, CCNI, SOX6, ASGR1, TMEM218, PDPR, CDC42EP3, ZNF519, TMEM184C, UBE3A, MICOS10, PITPNB, WDR72, MIA3, NUDT11, SDHAF4, VLDLR, PBRM1, KLHL26,
TLK1, NACA, DIP2B, CTNNA1, HACE1, ULK3, ME1, VANGL2, CAPRIN2, MBOAT1, MRPS9, FAM185A, RPP21, THSD1, CYP1A1, ZZZ3, REXO2, TSHZ1, MSH2, ATP5F1A, UPF3A, PLD1, ECHDC1, FAM135A, IARS2,
PTGR2, STOX2, SBF2, SWAP70, GHRL, NAXD, HMGCS2, SERPINE2, EPM2AIP1, RFC1, RIT1, LIMD1, SLC22A5, DPP4, THAP12, FBLN5, MYO3B, RTL8B, ZBTB38, AK1, C1QTNF5, VSTM2A, ABCD4, PPFIBP1, GDPD1,
TMEM64, SERINC3, SCRIB, BBS9, BTBD1, MR1, DOCK4, REM1, ROBO1, TRIM2, MPHOSPH8, TUBGCP5, IFFO1, RHPN2, RYK, CNOT6, STK11, CNBP, TCF25, CREB3L2, SIRT5, ACAD9, AFG3L2, C12orf57, CLDN12,
PIGS, EML1, IPMK, ASXL1, ANKRD24, THAP11, WWC2, RPL17, C1QTNF3, PELO, TTC34, NUDT7, LGR4, MATR3, ZNF565, CAMTA1, IGDCC4, DNAAF5, ZNF471, MRPL36, BOC, DAZAP2, HMCN1, FXR2, MECOM,
TDP1, NCBP2, RNF13, ENY2, POLR2K, ZNF449, ERLIN1, ZNF2, TMEM80, IFT52, ODR4, GET4, HDGFL3, ZNF329, NDFIP1, PPARA, PLEKHH3, MTUS1, TMIE, RAB2A, GDPD3, NAT8B, MGAT5, GALNT11, ANKMY2,
EMC4, SGCE, EPHA4, NAA35, ATRN, PCNX4, DHRS7C, TRIL, IFT20, PGP, CDKN2C, MED14, KLHDC9, C1orf21, ARMCX1, HELZ, SKIDA1, MTSS1, DGKD, CXorf38, TIMM44, TTC33, SENP2, FHIP2A, GLOD4,
AKIP1, PPP2R3A, UBE2E2, AVEN, KIF7, LYRM2, SYDE2, TMEM9B, MRPS5, HOXA5, NUAK1, PDCD5, RASL11B, DAG1, DGKH, EIF1AY, FAM3A, COQ8A, IQCE, PTPRG, DNAAF9, BBS4, SNX14, ERCC6, ZMYND11,
SMAD4, KIAA1328, IL17D, DEGS1, NR2C1, WRNIP1, RABL6, SRI, CNTLN, RAB14, PNMA1, ABCA4, RNF187, SLC25A33, GET1, LIMS2, VDAC3, EPS15, LDB2, MFGE8, PABPN1, PMS2, SRP14, HIC2, TM9SF2,
SETX, EML5, CDC26, PDE8B, RPL23, PLEKHF1, ALG6, PLA2G4E, MANBA, FAM76A, NCKAP1, THOC7, HPGD, HECTD3, SETD7, CASKIN2, DHODH, C20orf173, PJA1, KL, LCA5L, CIAO1, TMEM186, PJA2, SCRN1,
KIFBP, ARF3, SLC25A26, PPAT, MAPKBP1, SMARCD2, GSTO1, PLEKHA5, ABCA5, RPS14, FANCG, SLC17A5, FERMT2, PCSK1, MDH1, HSPG2, GLB1, ARMC10, TPRN, RPL4, SCCPDH, FBXL13, SLAIN2, DCAF17, TTC4

Study: GSE40792
Link: http://www.ncbi.nlm.nih.gov/geo/query/acc.cgi?acc=GSE40792
